Organism: Homo sapiens
Source: Harmonizome dataset NIBR DRUG-seq U2OS MoA Box Gene Expression Profiles
Set type: drug perturbation
Association: gene-drug perturbation associations by differential expression of gene following drug perturbation
Measurement: gene expression by RNA-seq

Increased expression (69):
- IMPDH2 (inosine monophosphate dehydrogenase 2)
- MYL6 (myosin light chain 6)
- C19orf33 (chromosome 19 open reading frame 33)
- CCDC85B (coiled-coil domain containing 85B)
- TIMM8B (translocase of inner mitochondrial membrane 8 homolog B)
- MDK (midkine)
- RPL28 (ribosomal protein L28)
- TNNT1 (troponin T1, slow skeletal type)
- MAGED2 (MAGE family member D2)
- RPS28 (ribosomal protein S28)
- TP53I3 (tumor protein p53 inducible protein 3)
- C8orf82 (chromosome 8 open reading frame 82)
- KRT17 (keratin 17)
- CDPF1 (cysteine rich DPF motif domain containing 1)
- BOLA2B (bolA family member 2B)
- PHPT1 (phosphohistidine phosphatase 1)
- FIS1 (fission, mitochondrial 1)
- RPS19 (ribosomal protein S19)
- HCFC1R1 (host cell factor C1 regulator 1)
- BAX (BCL2 associated X, apoptosis regulator)
- FDXR (ferredoxin reductase)
- UBB (ubiquitin B)
- MIEN1 (migration and invasion enhancer 1)
- NAXE (NAD(P)HX epimerase)
- PNKD (PNKD metallo-beta-lactamase domain containing)
- TMEM160 (transmembrane protein 160)
- TSTD1 (thiosulfate sulfurtransferase like domain containing 1)
- MYL2 (myosin light chain 2)
- SERF2 (small EDRK-rich factor 2)
- RRAS (RAS related)
- RPL37 (ribosomal protein L37)
- PTMS (parathymosin)
- SYTL3 (synaptotagmin like 3)
- MT1E (metallothionein 1E)
- SNRNP25 (small nuclear ribonucleoprotein U11/U12 subunit 25)
- SUGCT (succinyl-CoA:glutarate-CoA transferase)
- TMED1 (transmembrane p24 trafficking protein 1)
- KRTAP2-3 (keratin associated protein 2-3)
- CNFN (cornifelin)
- RPS11 (ribosomal protein S11)
- GPX1 (glutathione peroxidase 1)
- SELENOW (selenoprotein W)
- CDIP1 (cell death inducing p53 target 1)
- RPLP1 (ribosomal protein lateral stalk subunit P1)
- CD70 (CD70 molecule)
- CCDC142 (coiled-coil domain containing 142)
- YIF1B (Yip1 interacting factor homolog B, membrane trafficking protein)
- RPL23 (ribosomal protein L23)
- LAGE3 (L antigen family member 3)
- PHLDA3 (pleckstrin homology like domain family A member 3)
- GPNMB (glycoprotein nmb)
- RNASEH2C (ribonuclease H2 subunit C)
- MIMS2 (mitochondrial inner membrane structural 2)
- GAPDH (glyceraldehyde-3-phosphate dehydrogenase)
- PPDPF (pancreatic progenitor cell differentiation and proliferation factor)
- PMF1-BGLAP (PMF1-BGLAP readthrough)
- CSRP1 (cysteine and glycine rich protein 1)
- CHURC1-FNTB (CHURC1-FNTB readthrough)
- SDC4 (syndecan 4)
- SELENOM (selenoprotein M)
- NME3 (NME/NM23 nucleoside diphosphate kinase 3)
- RPP25L (ribonuclease P/MRP subunit p25 like)
- NAA38 (N-alpha-acetyltransferase 38, NatC auxiliary subunit)
- LCE1E (late cornified envelope 1E)
- PHLDA2 (pleckstrin homology like domain family A member 2)
- COX6B1 (cytochrome c oxidase subunit 6B1)
- RPL19 (ribosomal protein L19)
- GPX4 (glutathione peroxidase 4)
- GLS2 (glutaminase 2)

Decreased expression (34):
HSPA1A, TUBB, HSP90AB1, SERPINH1, ATXN2L, DNAJA1, HNRNPAB, WDR46, HDGF, ADNP, EIF6, DDIT4, SLC16A1, TPM1, TRA2B, DNAJC5, L3MBTL2, SRSF9, CDCA5, PHB2, MRC2, MRPL20, HNRNPK, ZMYM4, UBL4A,
GAS6, DNPEP, SRSF10, VARS2, MESD, MBOAT7, HSPA5, TGM2, RBM14-RBM4

Set: AB-74-VK99_1uM
Dose=1uM, Mycophenolate Mofetil, HM74A) Receptor Agonists;GPR109A;Inosine 5'-Monophosphate Dehydrogenase (IMPDH) Inhibitors;Nicotinic Acid (Niacin targeting IMPDH1, IMPDH2 (Novartis, 5281078)
Link: https://pubchem.ncbi.nlm.nih.gov/compound/5281078
